Organism: Mus musculus
Source: Enrichr library Gene Perturbations from GEO
Set type: genes differentially expressed after knockdown, knockout, mutation or overexpression of the named gene
Resource: http://www.ncbi.nlm.nih.gov/geo/

Up-regulated or higher (285):
Abhd17a, Acly, Actr1a, Adnp, Ahcyl1, Akr1a1, Akr1b8, Aldh2, Anxa1, Anxa2, Anxa3, Apeh, Aprt, Arl1, Armcx2, Arpc3, Ass1, Atp1a1, Atp1b3, Atp5f1c, Atp5mf, Atp5mg, Atp6ap1, Atp6v0e, Atxn2,
B230219D22Rik, Bag3, Brd3, Btg1, C1qbp, Ca13, Ca3, Calm3, Capns1, Caprin1, Carhsp1, Cavin2, Cbfb, Ccar1, Ccnb1, Cct4, Cct6a, Cd9, Cetn3, Cited2, Cnih4, Col8a1, Cox6c, Coxfa4, Cstb,
Cxcl1, Dctn2, Degs1, Dync1i2, Dynll1, Dynlt2b, Dynlt3, Eef1a1, Eif2a, Eif2s3x, Eif3l, Eif4a1, Eif4h, Eif5a, Elovl5, Emp1, Eno1, Erh, Errfi1, Evi2a, Ext1, F2r, Fam120a, Fam162a, Fblim1,
Fhl1, Fkbp9, Fscn1, Fth1, Ftl1, G3bp2, Gabarap, Gal, Galk1, Gclm, Gja1, Gja5, Gm12816, Gng10, Got2, Gpc1, Gpx1, Gpx8, Gstm2, Gstp1, H19, H3f3a, Hacd3, Hes6, Hmgn1,
Hmgn2, Hmgn3, Hnrnpab, Hnrnpc, Hnrnpl, Hprt1, Hspa8, Hspd1, Hspe1, Id1, Idh1, Ier3, Igf2, Igfbp2, Impdh2, Irx3, Klhdc2, Lbh, Ldha, Lmna, Lxn, Lypla2, Mapre1, Marcks, Matr3,
Med30, Mfge8, Mgarp, Mgp, Mien1, Mif, Mmd, Pfn2, Mrpl12, Mrps33, Mrps6, Msantd4, mt-Co2, mt-Nd4, Mtres1, Myl6, Myod1, Ndn, Ndufb8, Ndufv3, Nfe2l1, Nfkbiz, Npm1, Npm3, Npm3-ps1,
Nptn, Nradd, Nrep, Nrn1, Nsa2, Oat, Odc1, Olfml2b, Id3, P4hb, Pabpn1, Park7, Pdha1, Pdia3, Pdpn, Pfkl, Pgk1, Pgm2, Phlda1, Pigx, Pip4p2, Pkm, Plekha2, Pls3, Pno1,
Pomp, Ppia, Ppid, Ppme1, Prdx1, Prdx2, Prdx4, Prmt1, Prr13, Psma2, Psma4, Psma5, Psmb1, Psmb2, Psmb4, Psmb6, Psmd1, Purb, Pygo2, Rab2a, Rap1b, Rasa1, Rasl11b, Retreg1, Rgs4,
Rnf44, Rpa3, Rpl19, Rpl27, Rpl28, Rpl41, Rpl9, Rplp2, Rps11, Rps15, Rps19, Rps2, Rps24, Rps25, Rps26, Rps27l, Rps29, Rps3, Rps4x, Rps6, S100a11, Saa3, Sav1, Sct, Sdc2,
Sec13, Sec61g, Selenoh, Septin11, Serbp1, Serinc1, Sf3b2, Sgk1, Spp1, Sh3bgrl, Sh3bgrl3, Six1, Skap2, Slc25a5, Slc6a6, Smim15, Snrpd1, Snrpd2, Snrpd3, Snrpf, Snx18, Sox9, Srsf1, Srsf5, Srsf9,
Sspn, Stmn2, Sumo1, Sumo2, Tbca, Tceal8, Tead2, Thyn1, Timp2, Tmem176b, Tmem208, Tmem242, Tmem50a, Tmem64, Tmsb10, Tmsb4x, Tmx4, Tpi1, Tpm1, Tpm4, Tra2a, Trim72, Tuba1b, Tubb2b, Tubb4b,
Ubg, Ubl5, Ugcg, Uqcr11, Vdac1, Wdr1, Wsb1, Ybx1, Ywhaz, Zyx

Down-regulated or lower (315):
Cox4i1, Zfand2a, Rps13, H2bc15, Psmc4, Des, Atp5mc3, Igtp, Vps37b, Lmod3, Klf5, H2ac20, Pgs1, Cdv3, Uqcrc2, Klhl41, Cacng1, Maged2, H4c8, Trim26, Reep5, Pdlim1, Sif1, A830080H07Rik, Gadd45g,
Fxyd6, H2ac7, Grn, Adss1, Tmem11, Cd151, 2810025M15Rik, Mtch1, Aars1, Ubxn1, Fkbp11, Ly6e, Psat1, Bgn, Asns, Ogfr, Fam78a, Trim25, Pdlim3, Isg15, Cd164, Hrc, Gnptg, Chchd10, Higd2a,
Ehd4, Rpl18a, Sms-ps, Egr1, Pcbp4, Svbp, Rps10, Rpl27a, Dag1, Axl, Rps7, Tnfaip1, Hypk, Mef2c, Zfas1, Ppp1r14b, Lgals3, Shisa5, Ssr4, Chrng, Asb2, H3c6, Cox5a, Csnk2a2, Ckb,
Rpl39, Tceal5, Sap30, Cdkn1c, Ifitm1, Cdc42ep3, H2bc4, Mustn1, Erdr1x, Cdkn1a, Klhl40, Oaz1-ps, Ifit3, Mylpf, Cox14, Tcap, Krtcap2, Rpa1, Gamt, 1110038B12Rik, Uqcr10, Ddit3, Nupr1, Srpk3, Rps5,
Sparc, Cyb5r1, Lpl, Rplp1, Samd9l, Mymk, Fbxw17, Apol9a, Pdlim4, Tmem38a, Cav3, Prkar1a, Sod2, Rpl35, Prl2c2, Pvalb, Lgals3bp, Cd81, Ccl7, Mrps34, Irgm2, Dnttip1, Trim54, Hint2, Cmpk2,
Rpl32, Tdrd7, Tmem147, Tuba1a, Hspb1, Tnnt3, Cryab, Taldo1, Irgm1, Atp5pd, Crip2, Actc1, Snhg5, Rpl10a, Cox8b, Ckm, Mb, Atp5f1d, Ndufab1, 5430416N02Rik, Phf10, Rps12, Casq2, Ccdc134, Uba7,
Eif2ak2, Utp11, Actn2, Wsb2, Endod1, H2bc6, Ppic, Bst2, Ndufv1, 2410006H16Rik, H1f2, Tnni2, Ly6c1, Eif1, Atad3a, Myl4, Ssu72, Antkmt, Ndufv2, Eef1g, Mrpl30, Tnni1, Eif4ebp1, Prnp, Strap,
Aamdc, Fgf21, Atp6v1e1, Idh3g, Usp18, Pgam2, Ly6a, Prl2c3, Eif5, Tspo, Ndufa6, Myh1, Hspb3, H4c9, B2m, Eif3d, Ccl5, Ddit4l, Ndufa13, Camk2n2, Ifitm3, HIST1H2AP, Hsph1, Uqcc2, Ddx24,
Eif3f, 2310022B05Rik, Agrn, Ubb-ps, Lars1, Gpnmb, mt-Cytb, Coa3, Stat1, Xbp1, Mitd1, Bbln, Myh8, Mt1, Pwwp3a, Aldoa, H4c11, Herpud1, Chac1, Atf5, Mrpl53, Chrnb1, 2310033F14Rik, Oasl2, Tnnc1,
Ndufa9, H2ac10, Aif1l, Trib3, Tubb6, Eno3, Ifitm2, Scx, Siva1, Tmem109, Ifi27, H2bc11, Use1, H2-D1, Fam171a2, Rpl23, Adprh, Rtn2, Actn3, Litaf, Tmem182, Mid1ip1, Pttg1ip, Hspb8, Oxct1,
H2ac19, Dhrs7c, Psmc3, Farsb, H2bc7, Neurl1a, Chrna1, Hspb2, H4c17, Atf4, Atp2a2, H3c13, Cavin4, Atp5f1b, Rhbdf1, H4c1, H2bc14, Mx2, Myl1, Tpm2, Tnnc2, Rsad2, Ubb, Tmbim6, Tmbim4,
Inppl1, Slc25a3, Myog, Tppp3, H2-T23, H2ac13, H2bc9, Cox6a2, Uba52, Igfbp5, Timp1, Serf2, Apol9b, H2bc12, Adora1, Ndufa5, Gars1, Gpx4, Bag1, Iscu, Rnpepl1, S100a10, Gm6548, Ndufs7, Scd1,
Acta1, Ss18l2, Unc45b, Ndufa3, Snhg12, Gbp3, Popdc2, Selenos, Olfm1, Ndufs3, Rnaset2b, Mcrip1, Cenpb, Cops9, Prl2c4

Gene set: Gata4 OE mouse GSE66016 sample 2657
Study: GSE66016
